# sulfamethizole

Organism: Homo sapiens
Source: DSigDB
Evidence: expression signature from Connectivity Map microarrays

Down in HL60 cells (1):
- SLC16A3 (solute carrier family 16 member 3)

Down in PC3 cells (1):
PIP5K1A
